Organism: Homo sapiens
Source: Enrichr library Sciplex Drug Perturbation Signatures 2025
Set type: genes differentially expressed after treatment with a drug or compound
Resource: https://jaspar.elixir.no/

Up-regulated or higher (498):
COPZ1, EPB41, RPL11, PIGU, DDX55, RPS6KA3, PKP4, SRPRA, ZMYM2, PSME4, EPS15, PRR11, SLC31A1, DENND4A, USP34, SAMTOR, GTF2F2, PHIP, SMYD3, MRPS35, EPM2AIP1, UBE2K, GALNT10, RAB11A, ARHGAP11B,
RPL13A, CDH12, XRRA1, CPPED1, SIRT2, CLTC, H2BC15, GNAQ, CFAP161, DDX17, MYH10, TET2, ZNF592, KIAA0319L, BSG, H4C8, CDC42, NIPAL3, YWHAB, POLR2A, HS2ST1, RPL8, RLF, SEC63, RASSF1,
MSI2, TRPS1, ABHD12, RPL19, VIM, FBXL20, MRTFA, MRPS10, SATB2, PTGES3, TLK1, DYRK1A, WEE1, TBL1XR1, IL10RB, CCNY, ABHD3, NLK, RAB6A, AHCYL2, EFL1, SMURF1, GLG1, TCERG1, ATXN2,
RBM19, TBC1D7, SERP1, EDC3, REV3L, PITPNB, ACSM3, TANGO2, RPL10A, MUSK, MBTD1, PPP1R9B, RAB11FIP3, GRB2, CAPN2, GATA1, SPG11, EIF3H, PIBF1, RPS11, BCAS3, RPS29, AIG1, SETD2, LRCH3,
VWDE, CUL5, CD55, CMBL, MACO1, HMGCS1, YME1L1, TMEM165, VRK2, MAPRE2, LAMP2, AFF1, TENM1, ZMYND8, PLEKHA5, LOC112694756, ZSCAN5A, DNAH14, BRD7, MRRF, MYO1D, ELF2, SEC62, RAI14, DOCK2,
RB1CC1, C2CD2, PLEC, UBE3A, RNF215, ZFAND6, ZNF846, ARHGAP6, ZNF609, SMG6, MAP2K7, GPR137, TEC, PPIB, LSR, PIK3C2A, TMEM245, ALDH1A1, QPRT, PKN1, LRCH1, PCSK6, HBG2, CTDSPL2, NFAT5,
LARP4B, RAB27A, CALU, GTSF1, PFN1, IMMP1L, SCAF11, KIAA1958, ASH1L, CREM, PTPRB, SERPINB6, GADD45A, KAT6B, TNPO3, HYCC1, TXNDC12, MTHFD1L, MIGA1, HDAC1, PPHLN1, NDUFS1, MYO16, BRIP1, ELOVL6,
MITF, HDGF, RPS21, ERBIN, PPP2R5E, MORC3, SH3GL3, ATP5MK, OAZ1, CCDC142, NSMCE2, ENSA, KANSL1, RNF111, BABAM2, FTL, LIMS1, HOOK3, SIPA1L1, HECTD4, CLASP1, SLC71A2, WDR4, YLPM1, PPARD,
TLK2, SCAF8, GPHN, TUG1, ADAMTS6, DCAF7, TBC1D8, DOCK9, RUNX1, B2M, ACAA1, TBC1D14, RPL5, BTBD1, ZFC3H1, BAZ2B, PAN3, PRIM2, CHCHD3, PPP2R5C, CNNM2, MMAB, GCN1, SMIM44, DHRS3,
RPL23, CSNK1A1, MFSD12, AFG1L, ZNF397, TGFB1, PDE4DIP, USP8, MBNL2, CHD9, ZMIZ1, NDUFV3, TAC4, WDR37, SLC30A10, KIF13B, RPS27, PCDH9, KDM2B, TARS1, STIM1, TMCC1, CCDC138, EEFSEC, PRKAR2A,
HOMER2, LMNA, SET, FANCI, ADNP, BCL2L1, GFOD1, SLC44A5, PPM1D, TMOD1, NBAS, ERC1, TWSG1, RELN, TMOD3, CSTPP1, PRKAR2B, CEP135, TNRC18, DMD, UBR3, SNX29, ZNF207, STAT3, GRAP2,
AFMID, CASS4, MBNL1, RBM26, VMP1, CMC4, RPLP2, ESCO1, TBK1, ADAM10, PTPRA, CNOT11, NUP62, HRC, SMURF2, RPL28, PRKN, CUL7, DAPK1, GABRG3, ABHD2, ATP5MF, SYAP1, ANKRD12, ASH2L,
LCORL, ELOF1, RPLP1, UQCC1, COX6C, PRKCSH, FER, UBXN7, KLF6, GBE1, STAG2, SOX5, KSR1, KDELR1, DCAF6, CRPPA, USP12, TBC1D5, RYBP, TTC9C, NSD3, SAMSN1, ARID1B, ZNF367, AGPAT3,
N4BP2L2, MAPK1, MED23, RAB11FIP1, ZNF169, SETD5, RORA, CRLS1, RPL32, PPM1B, RNF216, LIMD1, TTC17, PICALM, CYP11A1, TANC2, MTBP, SFTPA2, KLHL23, ANP32B, TOP1, IKZF1, DSCAM, CEP350, FGF13,
SAMD4A, ATP11A, COA1, MAP3K7, DPH6, MAP3K5, MAN1A1, KIFC3, H2AC6, STON2, OGT, RCAN1, ARID1A, SEC13, TOP3A, MINK1, MMP24OS, PDS5A, RDX, FAM178B, SERTAD2, CLYBL, DENND1A, CWC27, ARID2,
BSDC1, EPC1, FARS2, RIOK3, COX8A, CHST11, DNAJC1, KLHL20, DGCR8, PRKCB, TAF15, FOXO3, TRA2A, NCOA3, SINHCAF, OSBPL8, PRKCA, RICTOR, VPS54, TFR2, UBTF, KLHL8, SIK3, NCAM2, RPAP2,
AKAP1, KDM6A, PACSIN2, TXNRD1, LDHB, LMOD1, IGSF1, ZNF644, SULF2, PBX1, COP1, TRAK1, THOC2, MEF2C, ZBTB38, TMEM117, MPG, BRWD1, CPSF4, PI4KA, SDCCAG8, TIMP1, ARHGEF12, SSH2, NCOA1,
NDUFAB1, GPATCH8, FHIT, PAFAH1B2, VPS26C, LRRC7, PLEKHA2, UBE2H, PPM1F, ZNF714, MSH2, USP33, HMGA1, PDE8A, SACK1A, ZBTB35, USP15, LEPROT, ASPH, ZRANB3, NEDD4L, PDIA3, INVS, UBL4A, TFPI,
RAB10, ANK1, HADHA, REDIC1, BCOR, ATP11C, FBXO42, CACYBP, TPR, SNX9, ITCH, ZCCHC7, QSER1, CDC42BPA, SMCHD1, SDAD1, PCCA, MCM3AP, ATP11B, GRIN2D, MAP2K2, MEIS2, TNPO1, PCNX4, GSE1,
MAP2K1, RHOH, LMAN1, ZEB2, NUFIP2, ST8SIA6, ZNRF1, RPS12, PHLPP1, BUB1, RUVBL2, ZKSCAN1, DNAJC6, HBG1, CALR, P4HA1, ARHGAP21, ACTN4, TBCE, ACSL4, ADAMTSL4, RAB31, LDHA

Down-regulated or lower (500):
TRIP11, DDX56, GCC2, PSMD14, YY1AP1, SOS1, CAMKMT, IARS1, SPTBN1, IMMT, NDFIP1, HSPA5, TRIM56, ENO1, NAP1L1, CDK12, CALN1, MCF2L2, NIPBL, ABCC5, STAM2, TRIM24, KLHL22, UBR5, TSG101,
BICD1, EIF6, TCF3, LYRM4, UTP20, ASPM, BAIAP2L1, POLA1, SLC6A6, ANKRD11, NCOR2, DNAJC3, ARHGAP18, SEC24B, KTN1, KHDRBS1, SEC24D, ZYG11A, CD164, PRMT3, MYB, YWHAE, RPL36A, ARPC2, ANKRD28,
VPS13B, NNT, TNFAIP8, GNPDA1, THRAP3, PKM, SMARCC1, ST3GAL2, ATAD5, CUL4A, DDX10, IPO7, SEL1L3, HNRNPC, U2SURP, ADCY8, PTCD3, BLTP1, PAIP2, SMARCA5, EP400, FBXL13, SND1, RNPEP, CLIP1,
SLC7A1, SLC23A1, KMT2A, PHF14, CR1L, MON2, DNMT1, SLC25A1, ARL6IP6, DDOST, UBR1, AKAP9, CSMD1, MRPS27, HNRNPR, CYFIP1, ATG7, CARM1, WASL, ZFAND3, STXBP5, MTMR12, ABCF1, MMS22L, SYNGAP1,
ELOVL5, SPATA17, LARS2, IGBP1, ITGB1BP1, CTNNB1, PPA1, PRR14L, GPBP1, KDM3B, ANKRD17, SLC35F5, SFI1, EZH2, ST3GAL3, PPIP5K2, EYA3, YARS1, DNASE1, MINDY2, AHCTF1, AKAP10, FBXW7, SLK, COX5A,
LNX1, PHF2, BRD4, FNBP4, NCOA7, SLC10A7, UGGT2, VTI1A, SLF2, SRSF3, RUBCN, TNRC6A, TRAPPC12, NUCKS1, UQCRC1, CNTNAP2, PUS7, KDM2A, EIF2B3, EEF1D, DNAJC2, DDX39B, KATNA1, KIF20B, NRDC,
NAP1L4, ESYT1, ARHGAP11A, CLSTN1, MRE11, AMBRA1, SLA2, TTC28, CSPP1, CHD4, VAPA, MCAM, MDN1, CEP85L, XPO1, CARD11, CDCA2, DIAPH1, MRPL48, GLUL, PRPSAP2, XPOT, DNAJC5, NACA, UBE2B,
VPS13D, RSBN1L, MTF2, MTFR1, LRIG1, SCAP, ATP2C1, SON, TMED10, TAF1D, ANTXR2, KNTC1, VCL, UBAP2, RANBP9, TRAP1, DBF4B, ATP2A2, MTCL2, FBXL2, MKI67, PDE4A, TRPM7, KHSRP, SECISBP2L,
ZNF318, RTN4, HYCC2, ENOSF1, WDR59, AGO2, CRLF3, RBM15, ARB2A, LATS1, CDC45, NEMP1, ETF1, PRRC2C, PRKX, IRF3, HP1BP3, DIP2A, ZNF148, CAPZB, UBA6, TICRR, CDCA8, SMC1A, USP48,
CACUL1, MACF1, HSP90AB1, SEPTIN9, NOL4L, GATAD1, HNRNPD, FDPS, SELENOF, SEMA3A, DIP2B, ODR4, NQO2, PAICS, SMARCA4, ADGRE5, SLAIN2, PRPF40A, USP22, COMT, WRN, CHD8, TAB2, GMPR, ANXA7,
DNMT3B, PPP1R8, SLC25A21, NIBAN1, SLC1A5, RBM14-RBM4, GFPT1, TRIM27, ATP13A3, PRDM10, CMSS1, SEC31A, UBE4B, GMDS, XRCC5, RERE, PPFIA1, GDNF, EIF3I, RHCE, ACBD6, CUX1, IGF2BP2, STT3A, KAZN,
MVD, CEP85, PSMA3, SAFB, ODF2, SIK2, KDM1B, JUND, EDARADD, SPNS1, ACSS2, DHX9, EIF1, BOD1L1, ARHGAP17, RHOA, ANKRD13C, ETNK1, RPS6, PDSS2, PARN, ZDHHC14, MTMR14, WASF2, ZDHHC9,
GALNT5, PLCL1, RPL35, RNF168, UBAC2, NUDC, PTH2R, NDC1, MICAL3, SEC23A, NOL9, IQGAP1, SLC7A6, ELAPOR2, ZFPM2, SF3B1, PHACTR4, CDC25C, ABL1, EEA1, NOL10, NMU, CLINT1, NFIA, AMOTL1,
EIF4G1, FAM13B, CDC42SE2, SRP72, HNRNPF, MYDGF, FNDC3B, PDLIM5, SPTBN2, FOXN2, NMT1, TAF1, ALAS1, PSMD1, MICAL2, AP3B1, FNBP1, CERS6, POLR1B, DEAF1, MTM1, DCTN4, CCDC57, LRPPRC, NEDD4,
PTGES2, HEPH, SUPT16H, LMBR1L, TAOK3, EXT1, TGFBR3, RNF157, CBFA2T3, CUL2, IL13RA1, TNKS, POM121, PEAK1, ZNF800, DAXX, KPNA1, LRP8, RFC2, AHDC1, ARF1, COPA, MFN2, PTP4A2, FAM222B,
SCFD1, OSBPL3, CEP83, NARS2, IGF2BP1, SIRAL2, DLK1, FKBP5, ALG13, CTPS1, SCFD2, CEP170, MED15, NOC2L, ST6GAL1, ZZEF1, YWHAG, GNB1, MTCH2, PSMC2, CCDC137, RHBDD3, KIF14, STAT5A, ATP1B3,
ASCC1, LUZP1, PRELID2, PPARGC1B, ATAD2, CSE1L, SCLT1, FLNB, CSNK1G2, HEATR1, BLVRB, ARL15, ANGPT1, TASOR2, AP2B1, EGLN3, TAF4B, CTSH, CENPE, BTBD9, MCFD2, GTPBP4, CLIC4, DYNC1H1, NAMPT,
FBXW8, RBPJ, USP47, LIN28B, CADM2, TNFRSF10A, ITFG2, ZNRF3, JMJD1C, LYAR, CTSC, VARS1, DMTF1, UBE4A, TCF25, BRCA1, DCP1A, LIN54, CD46, ZNF451, NUP155, PIF1, SRRM2, SSBP3, EXOC4,
WWOX, VPS29, RRP1B, GPATCH4, SLC2A13, RNASE3, PAK1IP1, LRBA, GALNT11, RUFY1, SLC35F3, ZNF496, CCDC88A, P4HB, CPEB3, MPZL1, HSP90AA1, SASH1, HERC4, CCT4, MRPS34, SRRM1, DNM2, RPS19, RREB1,
EXPH5, AOPEP, PDCD11, UTP4, LARS1, AKAP8, TNPO2, SUPT6H, WDR62, RAB27B, ADGRV1, MKNK2, NUP210, ITGB1, TUBB, FAM133B, ZNF804B, GTPBP10, UBXN4, SSBP2, SLC22A23, UBN2, CANX, NEK1, TJP1

Gene set: K562 AMG-900 1ΜM 24H
